CHEK2 knockdown 96h MCF7
Homo sapiens, Enrichr library L1000 Kinase and GPCR Perturbations

Set type: genes differentially expressed after knockdown, knockout, mutation or overexpression of the named gene
Resource: https://clue.io/

Up-regulated or higher (300):
AAK1, ABCA7, ACKR5, ACTG1, ADAMTS20, ADAR, ADGRE3, ADRA1A, AFF2, AKAP9, AMBRA1, ANKMY1, ARAP1, ARHGAP24, ARHGEF15, ARHGEF26, ARMC8, ARMCX4, ARNT, ASXL1, ATG10, ATP6V0A4, ATXN7L1, BCL2L14, BTBD18,
BTF3, BTNL2, C14ORF56, C2CD2L, C2orf72, C9ORF38, CAPN10, CCDC30, CCDC57, CCDC87, CCN4, CCNK, CD226, CDK20, CEP162, CKMT2, CLCNKB, CNOT4, COPE, CROCC, CST8, DCAF13, DCUN1D1, DDX21, DHX30,
DLGAP1, DMWD, DNAH6, DUSP9, EDA, EDRF1, EEF1A1, EEF1A2, EEF1G, EMP2, ENTREP3, EPB41L5, EPS15L1, ERC1, ERICH1, EXO5, EZH1, FASTKD4, FBXO42, FCAR, FDFT1, FFAR3, FGF23, FICD, FLJ20712,
FMOD, FN3K, FOXI1, FOXN2, FUT5, GAB1, GABRR2, GAPDH, GAPVD1, GARRE1, GARS1, GBF1, GEMIN7, GFOD1, GMPPA, GNL3, GPR157, GPX5, GRIA3, GRM7, GTF3C2, H2BC12, H2BC7, H4C7, HIF3A,
HLA-DRB4, HOXC4, HR44, HS2ST1, IFNA10, IFNA2, IL1RAPL1, IRF3, JMJD6, KCNA10, KCNA4, KCNAB3, KCND2, KIAA1654, KLHL18, KLK15, LATS1, LCAT, LOC441204, LOC647070, LOC729164, LOC730101, LRP5L, LSM6, MAGOH2P,
MAP2K7, MAPK8IP1, MAPKAPK5-AS1, MASP2, MAST1, MCF2, MCF2L-AS1, MCM3AP, MEFV, MGA, MID2, MINDY2, MKRN3, MMACHC, MRPL35, MRPL58, MRPS11, MTA1, MTMR10, MTNAP1, MTNR1A, MTO1, MYLK, MYO1C, MYO7A,
N4BP2L2, N4BP2L2-IT2, NBR2, NDUFB2, NFASC, NOL7, NOVA2, NPHP4, NPHS1, NRG2, NSUN7, NTM, NUDT7, OPRK1, OR7C1, OR7E19P, OSBPL2, PCDHA9, PCDHB3, PCDHGA1, PCDHGA3, PCDHGA8, PCDHGC3, PDCD5, PDPR,
PEX1, PI4KB, PIAS3, PIDD1, PIGQ, PPIA, PPP2R5D, PRDM2, PRKAA2, PRKD1, PROZ, PRPF3, PRR34, PTPRJ, PVT1, PYGO1, QARS, RAB3D, RAD52, RAD54L2, RARB, RECQL5, REN, RFX1, RGS6,
RNF126P1, RNF2, ROCK1, RPL11, RPL13A, RPL19, RPL21, RPL23A, RPL24, RPL27, RPL28, RPL30, RPL32, RPL34, RPL37, RPL4, RPL41, RPL6, RPL7, RPL7A, RPL9, RPLP0, RPLP1, RPS10, RPS13,
RPS14, RPS15, RPS17, RPS18, RPS24, RPS27, RPS28, RPS29, RPS3, RPS3A, RPS4X, RPSA, RXRB, SCAND2P, SCARB1, SCUBE3, SDK2, SETD2, SLC25A16, SLC25A6, SLC28A1, SOS2, SPAM1, SPP1, SRSF11,
SRSF8, STK38, SUMO4, SUPT6H, SUPT7L, TAP2, TBR1, TEC, TGM5, THAP4, TIAM1, TIMM17A, TIMM22, TLR4, TM7SF3, TMEM115, TMEM212, TMEM238L, TNFSF10, TNIP3, TOP3A, TPT1, TRPC3, TRPM3, TUBA8,
TUBBP5, UBC, UBTD1, ULBP1, UNC45A, UQCRH, WDR55, XPO7, YTHDF2, ZFR, ZKSCAN8, ZNF132, ZNF197, ZNF287, ZNF304, ZNF391, ZNF407, ZNF460, ZNF471, ZNF549, ZNF580, ZNF614, ZNF79, ZNF84, ZXDB

Down-regulated or lower (300):
AARSD1, ABCD1, ACE, ADAM30, ADAM5, ADAMTS7, ADAMTSL4, ADCY10, ADD1, AKAP4, AKIRIN2-AS1, ALDOA, ALDOAP2, ALX3, AMBN, ANKRD36BP2, ANKRD53, ANKS1B, AOC2, AP1AR, ASIP, BMP3, BRDT, BTBD3, BTBD7,
BTN2A3P, C13ORF41, C3orf36, C9orf40, CACNA1I, CACNG5, CANT1, CD46, CD6, CDC14A, CDH1, CDH20, CDH8, CDK5R2, CEP170B, CEP250, CER1, CETN1, CFL1, CHEK2, CLDN15, CNGB1, CNTNAP2, COQ6, CRABP2,
CRCP, CRHR2, CRYBG2, CSDE1, CSRP1, CT62, CTDP1, CTLA4, CTSO, CYLC1, CYP2C9, CYP2U1, DGKQ, DIABLO, DKFZP434A062, DLGAP2, DMC1, DMP1, DMTN, DNMT1, DOCK5, DPF1, DPY19L1P1, DRD3, DRP2,
DSTNP2, DUS4L, E2F6, EEF1AKMT2, EEF1E1, EFCAB11, EIF4EBP2, EMC2, EPHA4, ERC2-IT1, ESF1, EXOC6B, FBXO24, FCRL2, FIS1, FKBP8, FLJ11292, FOCAD, FOXL1, G6PC2, GABRA3, GARNL3, GAS2L1, GDAP2, GDF15,
GFM1, GJA5, GJB4, GLP1R, GLRA1, GLRX3, GMEB2, GOLGA2P5, GPR135, GPR50, GUCA1B, HIF1AN, HMCES, HS3ST3B1, HSD3B2, HTR1D, HTR1E, HTR7, HYDIN, IFNA8, IFNB1, IL22, IL25, INPP1, IQSEC2,
IQSEC3, ITGB5, JPH2, JPT2, KATNA1, KCND1, KCNQ4, KIF24, KLF8, KMT5A, LARP7, LBX1, LIM2, LIMK1, LOC100287483, LOC400084, LOC57399, LPAR2, LSM5, LUZP4, MAG, MAGEB3, MAGEB4, MAGEC2, MAGIX,
MAP2K5, MAP3K9, MARK2, MATN1, MBL1P, MED31, MIF, MORC1, MPL, MRPS16, MRPS18C, MTHFR, MUC8, MYCBP, MYH13, MYO10, N4BP3, NAALADL1, NCR1, NECTIN1, NF2, NKX2-8, NMRK1, NOS1, NSL1,
OBSCN, OGFOD2, OR1A1, OR1E1, OR1F2P, OR2F1, OR2J2, OR5I1, OR7E24, OR7E87P, OXT, PAOX, PAPOLB, PARP11, PAX3, PAX7, PBX2, PCDHA2, PDE6A, PDGFB, PDX1, PGGT1B, PHF2, PIGH, PIWIL1,
PKNOX1, PLAAT2, PLPBP, PLPP3, POLQ, POLR2I, POU3F3, POU3F4, PPDPF, PPIG, PPP1R3A, PPP2R5A, PPP2R5E, PRDM5, PRIM2, PRKACG, PRKAG2, PRKG2, PRMT8, PRY, PSME4, PSORS1C1, PTPN1, QTMAN, RAX,
RBMS2, RBMY2FP, RCBTB1, RGR, RGS12, RNASEH2B, RNF121, RNF14, RPAIN, RPAP1, RPL3, RS1, RXFP3, S100A13, S100A5, SAA3P, SCEL, SCNN1D, SCRG1, SENP5, SERPINB8, SIGLEC8, SLC17A4, SLC25A21, SLC41A3,
SLC48A1, SLC4A1AP, SLC66A3, SMAD3, SOX21, SPATA31C2, SPEN, STAM2, STAU2, STK25, STMN1, STUB1, STX7, SYCP1, TADA3, TAF12, TAF7L, TAS2R4, TAS2R7, TBC1D22A, TBX5, TCF3, TCP11L1, THAP3, THOC1,
TLK2, TNFSF8, TOR1A, TRIM21, TRPC5, TSPY1, TTC21B, TTTY2, TULP2, VPS13D, VPS50, WASHC5, WDR25, WDR62, WNT2, WNT2B, YES1, YIF1B, ZBTB17, ZFP64, ZNF239, ZNF267, ZNF576, ZNF771, ZNRF4
